# Cellular Cell-Derived Cardiomyocytes Melphalan GSE150055 2

Organism: Homo sapiens
Source: Enrichr library RNAseq Automatic GEO Signatures Human
Set type: genes differentially expressed between conditions of a GEO RNA-seq study

Up-regulated or higher (250):
ABRA, ACTA1, ADAMTS7P3, ADAMTSL4, ADCY5, ADPRHL1, AEN, AKR1B1, ANGPT1, ANK1, ANKRD1, ANXA1, APLP1, APLP2, APOBEC3C, APOE, AQP1, AQP10, ARMH4, ARVCF, ASCC3, ATF3, ATP1A1, ATP1A2, B4GALNT3,
BAX, BBC3, BCL2L1, BLOC1S2, BTG2, C12orf75, C1orf105, C1S, CAVIN4, CCND1, CCND2, CCSER2, CDC42BPG, CDKN1A, CEL, CEMIP2, CKB, CLN8, CNN1, CNN3, COL21A1, CPA4, CPE, CRYAB, CSDC2,
CSRP3, CTSV, CTSZ, CYB5R1, CYFIP2, DDB2, DDR1, DNAI3, DNAJB5, DUSP3, DUSP8, EDA2R, EEF1A2, EIF1B, ELAPOR2, ELFN1, EML2, ENO3, ENTPD4, EPHA2, EPHA4, EPS8L2, ETV5, F11R, FAM222A,
FAS, FBXO2, FBXO22, FBXO32, FDXR, GADD45A, GAMT, GDF11, GDF15, GFOD1, GGT1, GIPR, GLCCI1, GLS, GPC1, GPX3, GREP1, GSN, GYG1, H1-2, H2AC19, H2AC6, H2BC21, HBEGF, HES1,
HSPA4L, HSPB8, IDH2, IER3, IER5, IGFBPL1, IGSF3, INKA2, INPP5D, INTS6L, ISCU, ISYNA1, ITGA7, ITGAV, JAG1, JCAD, JUN, JUND, KIAA0513, KIF5C, KIFAP3, KLHDC7A, LACC1, LAMA1, LAMA4,
LGI4, LIF, LIX1, LMOD2, LPCAT2, LRP4, LRPAP1, LYPD6, MAFK, MAPRE3, MASP1, MCAM, MDM2, MFGE8, MSX2, MXRA7, MYL12A, MYOZ2, NDNF, NECAB3, NEK7, NES, NEURL1B, NGFR, NID2,
NPPA, NPPB, NTN1, OLFML3, ORAI2, P3H2, PCBP4, PCNA, PDLIM1, PDXP, PHLDA3, PIDD1, PITPNB, PLCD3, PLEKHA1, PLK3, PLXNB3, POPDC1, PPL, PPM1D, PREP, PRKAG2, PRKX, PTCHD4, PTP4A1,
PTPRE, PYGB, RASL10B, RASL11B, RETSAT, RGS5, RHOC, RIPOR2, RP11-544M22.13, RP5-1187M17.10, RPS27L, RPS6KA1, RRAS, RRM2B, S100A13, S100A6, S1PR1, SAT1, SCN5A, SDC1, SDC3, SDC4, SEMA3B, SERPINB1, SESN1,
SESN2, SH3TC2, SHB, SHC1, SIRT2, SLC12A4, SLC16A12, SLC1A3, SLC25A45, SLC27A6, SLC6A2, SLC6A6, SOD3, SORT1, SPATA18, SPINT1, STING1, SYNPO2L, SYT7, SYTL1, TAX1BP3, TCAP, TECRL, TGM2, TIGAR,
TIMP3, TMEM71, TNFRSF10B, TNFRSF10C, TNFRSF10D, TNFRSF12A, TNFRSF21, TNNI3, TNNT1, TP53I3, TP53INP1, TP53INP2, TRH, TRIB1, TRPC1, TTC39A, TTR, TXLNB, UCP2, UNC5B, VAT1L, VWA7, ZFYVE16, ZMAT3, ZNF385A

Down-regulated or lower (250):
SYNE2, SNCAIP, MSRA, ECT2, HEY2, FBN1, PLK1, HSPB3, FRMD5, FGF12, KLF12, FAF1, RPS6KA2, NRP2, PARD3, VPS13B, TSC22D3, ERBB4, ARSB, CACNA1C, PPP1R9A, TBX18, SPIDR, MKI67, KCNIP4,
HDAC9, TENM2, CENPF, ATRNL1, IRX4, DYSF, SYT13, DLGAP5, FTO, TRIL, KIF14, ANKRD63, KCNQ5, SLC24A3, ADAMTS2, EXOC4, ADAMTS9, FBXL22, ANLN, ZHX2, PHACTR1, RELN, PRKN, UNC5C, RPSA,
BBX, AGAP1, BCAS3, FHOD3, TTC27, ADAMTS19, NFIB, ARHGAP11A, DLG2, ACTA2, MACROD2, RSU1, WWOX, ADAMTS8, EGFLAM, DPP10, PLCL2, RALGAPA2, SGO2, TRAPPC9, SMC4, KCNN2, EFNA5, SORCS2, FBXO17,
CADPS2, WARS1, PLCB1, PHGDH, CRYBG3, CDCA2, FAM171A1, APBA1, FBXL7, MARCHF11, SDK1, SOBP, SCFD2, CCNB1, ATXN1, ASB2, THSD4, SEMA5A, MMP16, ITGA8, SMYD3, GFRA1, FHIT, GNG7, STXBP6,
BUB1, MARCHF1, ITGA1, PRDM16, CDC20, FAT3, LPP, RCSD1, KIF20A, TLN2, SLC44A5, WNK2, GPC3, GPT2, STAC, KANK1, SHMT2, RBM38, PTPRD, GPC6, BCAT1, SORBS1, MAZ, CNTN4, PTPRG,
CENPE, RABGAP1L, CDKAL1, CNTN3, SAPCD2, ARB2A, RNF144A, SACK1D, PCDHAC2, ADGRL3, ASPM, SPON1, DOCK4, COL11A2, STARD4, MAGI2, PLCXD3, CCNB2, MTUS2, ADAMTS14, ATF4, SNX29, COL23A1, RAPGEF4, ITPR1,
HRH2, IL17RD, PCDH18, TGFB1I1, MYO5B, DOCK3, MARCKS, NELL1, CUX1, AFF3, COL25A1, ASTN2, CCDC6, KIF26B, CNTN1, DENND1A, PHF19, BUB1B, CDH13, MYO1E, GUCY1A2, CRIM1, GPHN, LSAMP, CTNND2,
C7, PPP1R1A, DIRAS3, NREP, TBC1D5, SORCS1, TBX20, NBEA, FZD1, LAMA2, IFIT1, DMD, RYR2, KCNQ1, MFAP4, PDGFD, ARID1B, SLC8A1, PTGIS, GRIP1, KPNA2, CTNNA3, PDZD2, LARGE1, ADAMTSL1,
IGFBP3, MAD1L1, CSMD1, ACTG2, TOP2B, PALM2AKAP2, RBMS3, ADAM28, ST6GALNAC3, PEG10, TSPAN5, TPX2, STAG1, TTC28, MYLK, DOCK1, TNNI1, LRRC55, CEP112, DYM, AURKA, KCNIP2, NIBAN1, RP11-415I12.2, PSAT1,
CLSTN2, PLAT, FSD2, PYGL, PPM1L, GRB10, BIRC5, TENM4, LDB3, FIGN, PARD3B, UNC5D, THADA, ADAM12, UBE2C, CRACD, TPM4, ROBO2, MTSS1, HMGA2, TBCD, CPS1, ASNS, COL14A1, DEPDC1

Study: GSE150055
